# Raltitrexed_NCI-H2122

Organism: Homo sapiens
Source: Harmonizome dataset Tahoe Therapeutics Tahoe 100M Perturbation Atlas
Set type: drug perturbation
Association: gene-drug perturbation associations by differential expression of gene following drug perturbation
Measurement: gene expression by RNA-seq

Raltitrexed perturbation in NCI-H2122 cell line (Tahoe Therapeutics)

Increased expression (100):
PDE4D, MYO1E, FN1, HSP90AA1, TRIO, ERRFI1, NDRG1, CD55, MGAT5, BZW1, SMYD3, SLIT2, HSP90B1, IMMP2L, SERPINE1, MYOF, PPP1R15A, EXOC4, TEAD1, FNDC3B, JUN, FER, RAD51B, TPT1, SPTBN1,
AKAP13, HIVEP2, FOXO3, ZC3HAV1, PLOD2, MMAB, RABGEF1, HSPA8, MYH9, GNPDA1, NAMPT, EXT1, FLNB, CANX, EHBP1, MCTP1, ABTB2, PPP2R2A, SLC16A13, GRK6, PIPOX, SPTAN1, MAST4, HSPA5, FAF1,
KRT8, FAM107B, TOP1, BTBD9, COL5A2, PDE3A, HNRNPA2B1, LRP12, TBC1D8, AGO2, PSD3, AKAP12, LRRFIP1, APLP2, RIGI, PALM2AKAP2, NBEAL1, PLAUR, TUFT1, GAPDH, GBE1, KDM3B, MACF1, HERC1, HSPH1,
CDH13, CHD1L, ARHGAP32, ITPRID2, ADM, KDELR2, RBFOX2, IFIT2, ATXN1, CNOT2, ABHD17C, UBN2, EGLN3, PPTC7, CSNK1E, DUSP10, ITGA5, RHPN2, GPRC5A, SPIDR, RTN4, RBPJ, ZHX2, CD44, AGO3

Decreased expression (100):
- ATOSA (atos homolog A)
- LMO7 (LIM domain 7)
- TXNRD1 (thioredoxin reductase 1)
- EGFR (epidermal growth factor receptor)
- HERC4 (HECT and RLD domain containing E3 ubiquitin protein ligase 4)
- MUC16 (mucin 16, cell surface associated)
- PTPRM (protein tyrosine phosphatase receptor type M)
- CEMIP (cell migration inducing hyaluronidase 1)
- GULP1 (GULP PTB domain containing engulfment adaptor 1)
- SEMA3C (semaphorin 3C)
- PARD3 (par-3 family cell polarity regulator)
- RBM47 (RNA binding motif protein 47)
- MACC1 (MET transcriptional regulator MACC1)
- AFF4 (ALF transcription elongation factor 4)
- CYP3A5 (cytochrome P450 family 3 subfamily A member 5)
- EPS8 (EGFR pathway substrate 8, signaling adaptor)
- STRN3 (striatin 3)
- INPP4B (inositol polyphosphate-4-phosphatase type II B)
- ZNF207 (zinc finger protein 207)
- DDX17 (DEAD-box helicase 17)
- MAML3 (mastermind like transcriptional coactivator 3)
- MAN2A1 (mannosidase alpha class 2A member 1)
- MYO5C (myosin VC)
- TJP1 (tight junction protein 1)
- GSK3B (glycogen synthase kinase 3 beta)
- GRB10 (growth factor receptor bound protein 10)
- ERBIN (erbb2 interacting protein)
- PTPRK (protein tyrosine phosphatase receptor type K)
- WSB1 (WD repeat and SOCS box containing 1)
- SYNE2 (spectrin repeat containing nuclear envelope protein 2)
- DUSP16 (dual specificity phosphatase 16)
- USP34 (ubiquitin specific peptidase 34)
- TMEM165 (transmembrane protein 165)
- ANTXR2 (ANTXR cell adhesion molecule 2)
- MAML2 (mastermind like transcriptional coactivator 2)
- SOS1 (SOS Ras/Rac guanine nucleotide exchange factor 1)
- RCOR1 (REST corepressor 1)
- MED13 (mediator complex subunit 13)
- P4HA1 (prolyl 4-hydroxylase subunit alpha 1)
- TGFA (transforming growth factor alpha)
- HMGA2 (high mobility group AT-hook 2)
- JMJD1C (jumonji domain containing 1C)
- UBAP1 (ubiquitin associated protein 1)
- SAMD12 (sterile alpha motif domain containing 12)
- NT5C2 (5'-nucleotidase, cytosolic II)
- APBB2 (amyloid beta precursor protein binding family B member 2)
- PPP2R2C (protein phosphatase 2 regulatory subunit Bgamma)
- SLC7A2 (solute carrier family 7 member 2)
- IRF2BP2 (interferon regulatory factor 2 binding protein 2)
- NCOA2 (nuclear receptor coactivator 2)
- MTUS1 (microtubule associated scaffold protein 1)
- RALGPS2 (Ral GEF with PH domain and SH3 binding motif 2)
- OSMR (oncostatin M receptor)
- MCU (mitochondrial calcium uniporter)
- KLF6 (KLF transcription factor 6)
- SLC12A6 (solute carrier family 12 member 6)
- CLDN7 (claudin 7)
- QSOX1 (quiescin sulfhydryl oxidase 1)
- ZNF292 (zinc finger protein 292)
- MEF2A (myocyte enhancer factor 2A)
- KATNBL1 (katanin regulatory subunit B1 like 1)
- SEMA3A (semaphorin 3A)
- PRKCA (protein kinase C alpha)
- NCOA1 (nuclear receptor coactivator 1)
- MAP4K4 (mitogen-activated protein kinase kinase kinase kinase 4)
- KLF3 (KLF transcription factor 3)
- GNAS (GNAS complex locus)
- ZSWIM6 (zinc finger SWIM-type containing 6)
- FAM13A (family with sequence similarity 13 member A)
- NIPBL (NIPBL cohesin loading factor)
- ITCH (itchy E3 ubiquitin protein ligase)
- ABCC3 (ATP binding cassette subfamily C member 3)
- RB1CC1 (RB1 inducible coiled-coil 1)
- TXNIP (thioredoxin interacting protein)
- NPC1 (NPC intracellular cholesterol transporter 1)
- KIF13B (kinesin family member 13B)
- ATP2C2 (ATPase secretory pathway Ca2+ transporting 2)
- PHACTR4 (phosphatase and actin regulator 4)
- ITGB4 (integrin subunit beta 4)
- SQSTM1 (sequestosome 1)
- SPAG9 (sperm associated antigen 9)
- ASPH (aspartate beta-hydroxylase)
- DAAM1 (dishevelled associated activator of morphogenesis 1)
- TRIP12 (thyroid hormone receptor interactor 12)
- ANKRD36C (ankyrin repeat domain 36C)
- ARID5B (AT-rich interaction domain 5B)
- PLSCR1 (phospholipid scramblase 1)
- CD2AP (CD2 associated protein)
- AHNAK2 (AHNAK nucleoprotein 2)
- EEPD1 (endonuclease/exonuclease/phosphatase family domain containing 1)
- MBOAT2 (membrane bound glycerophospholipid O-acyltransferase 2)
- SPPL3 (signal peptide peptidase like 3)
- PAFAH1B1 (platelet activating factor acetylhydrolase 1b regulatory subunit 1)
- PUM2 (pumilio RNA binding family member 2)
- DSCAM (DS cell adhesion molecule)
- TULP4 (TUB like protein 4)
- STAT1 (signal transducer and activator of transcription 1)
- ANKRD12 (ankyrin repeat domain 12)
- RPS14 (ribosomal protein S14)
- GNAQ (G protein subunit alpha q)
